Organism: Homo sapiens
Source: Enrichr library LINCS L1000 Chem Pert
Set type: genes differentially expressed after treatment with a drug or compound
Resource: https://clue.io/

Up-regulated or higher (18):
- AAGAB (alpha and gamma adaptin binding protein)
- ADD3 (adducin 3)
- ATF1 (activating transcription factor 1)
- ATP6V0A1 (ATPase H+ transporting V0 subunit a1)
- CACNB2 (calcium voltage-gated channel auxiliary subunit beta 2)
- CCDC144A (coiled-coil domain containing 144A)
- CLCNKB (chloride voltage-gated channel Kb)
- DEFB1 (defensin beta 1)
- GTPBP8 (GTP binding protein 8)
- HNRNPH3 (heterogeneous nuclear ribonucleoprotein H3)
- LGR5 (leucine rich repeat containing G protein-coupled receptor 5)
- MGRN1 (mahogunin ring finger 1)
- NEU2 (neuraminidase 2)
- NOS3 (nitric oxide synthase 3)
- PARD3 (par-3 family cell polarity regulator)
- PSMD10 (proteasome 26S subunit, non-ATPase 10)
- TAOK2 (TAO kinase 2)
- VPS26C (VPS26 endosomal protein sorting factor C)

Down-regulated or lower (13):
ASGR2, ATP6V0A2, BRCA2, CADM4, CHKA, EGFL6, ESRRA, FBN1, IFNA2, ZNF783, ZNF79, ZNHIT2, ZNHIT6

Set: CPC019 PC3 24H-BRD-K03651937-10.0
